Organism: Homo sapiens
Source: Harmonizome dataset LINCS L1000 CMAP Signatures of Differentially Expressed Genes for Small Molecules
Set type: small molecule perturbation
Association: gene-small molecule associations by differential expression of gene following small molecule perturbation
Measurement: gene expression by L1000 assay

Increased expression (119):
- CTSB (cathepsin B)
- NAV2 (neuron navigator 2)
- NOS3 (nitric oxide synthase 3)
- INPP4B (inositol polyphosphate-4-phosphatase type II B)
- CPE (carboxypeptidase E)
- RALGDS (ral guanine nucleotide dissociation stimulator)
- WDTC1 (WD and tetratricopeptide repeats 1)
- FGF13 (fibroblast growth factor 13)
- AZGP1 (alpha-2-glycoprotein 1, zinc-binding)
- TNS3 (tensin 3)
- SOX4 (SRY-box transcription factor 4)
- TBC1D9 (TBC1 domain family member 9)
- HCLS1 (hematopoietic cell-specific Lyn substrate 1)
- SCNN1A (sodium channel epithelial 1 subunit alpha)
- ANKRA2 (ankyrin repeat family A member 2)
- CYTH1 (cytohesin 1)
- GAB2 (GRB2 associated binding protein 2)
- NPIPB3 (nuclear pore complex interacting protein family member B3)
- PDCD4 (programmed cell death 4)
- H2BC5 (H2B clustered histone 5)
- CREBL2 (cAMP responsive element binding protein like 2)
- TPP1 (tripeptidyl peptidase 1)
- CDKN1C (cyclin dependent kinase inhibitor 1C)
- FOXN3 (forkhead box N3)
- GPM6B (glycoprotein M6B)
- SOS2 (SOS Ras/Rho guanine nucleotide exchange factor 2)
- IRS2 (insulin receptor substrate 2)
- DHRS3 (dehydrogenase/reductase 3)
- MVP (major vault protein)
- BAZ2B (bromodomain adjacent to zinc finger domain 2B)
- CPD (carboxypeptidase D)
- PGF (placental growth factor)
- CCNG2 (cyclin G2)
- FLRT2 (fibronectin leucine rich transmembrane protein 2)
- TFPI2 (tissue factor pathway inhibitor 2)
- ZNF91 (zinc finger protein 91)
- GLUL (glutamate-ammonia ligase)
- CAST (calpastatin)
- TGFBI (transforming growth factor beta induced)
- CEP68 (centrosomal protein 68)
- RTN2 (reticulon 2)
- ST6GAL1 (ST6 beta-galactoside alpha-2,6-sialyltransferase 1)
- CHN2 (chimerin 2)
- SRGN (serglycin)
- MEF2C (myocyte enhancer factor 2C)
- PDZK1IP1 (PDZK1 interacting protein 1)
- TCF4 (transcription factor 4)
- APPBP2 (amyloid beta precursor protein binding protein 2)
- CELF2 (CUGBP Elav-like family member 2)
- CEACAM6 (CEA cell adhesion molecule 6)
- ABHD4 (abhydrolase domain containing 4, N-acyl phospholipase B)
- RAB31 (RAB31, member RAS oncogene family)
- STAT6 (signal transducer and activator of transcription 6)
- CFB (complement factor B)
- CD55 (CD55 molecule (Cromer blood group))
- PRAME (PRAME nuclear receptor transcriptional regulator)
- CYP1A1 (cytochrome P450 family 1 subfamily A member 1)
- PLCB1 (phospholipase C beta 1)
- GABARAPL1 (GABA type A receptor associated protein like 1)
- MAN2A1 (mannosidase alpha class 2A member 1)
- DNAJC12 (DnaJ heat shock protein family (Hsp40) member C12)
- GREB1 (growth regulating estrogen receptor binding 1)
- CALCOCO1 (calcium binding and coiled-coil domain 1)
- DEPP1 (DEPP autophagy regulator 1)
- GRN (granulin precursor)
- H2AC6 (H2A clustered histone 6)
- SOD2 (superoxide dismutase 2)
- RSRP1 (arginine and serine rich protein 1)
- DHX40 (DEAH-box helicase 40)
- TNFSF10 (TNF superfamily member 10)
- KLHDC2 (kelch domain containing 2)
- GULP1 (GULP PTB domain containing engulfment adaptor 1)
- TMEM59 (transmembrane protein 59)
- FOXO4 (forkhead box O4)
- APOD (apolipoprotein D)
- WIPI1 (WD repeat domain, phosphoinositide interacting 1)
- ARMCX1 (armadillo repeat containing X-linked 1)
- FST (follistatin)
- MYLIP (myosin regulatory light chain interacting protein)
- ESR1 (estrogen receptor 1)
- SERPINF1 (serpin family F member 1)
- AAMDC (adipogenesis associated Mth938 domain containing)
- KLHL24 (kelch like family member 24)
- USP34 (ubiquitin specific peptidase 34)
- PMEL (premelanosome protein)
- LGALS8 (galectin 8)
- RNASE4 (ribonuclease A family member 4)
- LXN (latexin)
- PDGFD (platelet derived growth factor D)
- EFNA1 (ephrin A1)
- PGGHG (protein-glucosylgalactosylhydroxylysine glucosidase)
- 1060P11.3
- PRKAR1A (protein kinase cAMP-dependent type I regulatory subunit alpha)
- HSD17B11 (hydroxysteroid 17-beta dehydrogenase 11)
- CXCL3 (C-X-C motif chemokine ligand 3)
- RPS4Y1 (ribosomal protein S4 Y-linked 1)
- C1RL (complement C1r subcomponent like)
- SELENOP (selenoprotein P)
- QPCT (glutaminyl-peptide cyclotransferase)
- CCDC28A (coiled-coil domain containing 28A)
- YPEL5 (yippee like 5)
- NEDD4L (NEDD4 like E3 ubiquitin protein ligase)
- N4BP2L1 (NEDD4 binding protein 2 like 1)
- SERPINB1 (serpin family B member 1)
- H1-2 (H1.2 linker histone, cluster member)
- ERBB3 (erb-b2 receptor tyrosine kinase 3)
- MXI1 (MAX interactor 1, dimerization protein)
- TSC22D3 (TSC22 domain family member 3)
- DDAH2 (DDAH family member 2, ADMA-independent)
- MOAP1 (modulator of apoptosis 1)
- TFPI (tissue factor pathway inhibitor)
- H1-0 (H1.0 linker histone)
- HBP1 (HMG-box transcription factor 1)
- MKNK2 (MAPK interacting serine/threonine kinase 2)
- LCN2 (lipocalin 2)
- GBP2 (guanylate binding protein 2)
- NDRG1 (N-myc downstream regulated 1)
- ERBB4 (erb-b2 receptor tyrosine kinase 4)
- NBR1 (NBR1 autophagy cargo receptor)

Decreased expression (99):
- ADM (adrenomedullin)
- AK4 (adenylate kinase 4)
- AKR1B10 (aldo-keto reductase family 1 member B10)
- ANXA10 (annexin A10)
- ATP1B1 (ATPase Na+/K+ transporting subunit beta 1)
- CA2 (carbonic anhydrase 2)
- CAVIN1 (caveolae associated protein 1)
- CCT2 (chaperonin containing TCP1 subunit 2)
- CDC20 (cell division cycle 20)
- CDC25A (cell division cycle 25A)
- CDC45 (cell division cycle 45)
- CDC6 (cell division cycle 6)
- CDK4 (cyclin dependent kinase 4)
- CKLF (chemokine like factor)
- CSE1L (chromosome segregation 1 like)
- CSRP1 (cysteine and glycine rich protein 1)
- CTPS1 (CTP synthase 1)
- CTSE (cathepsin E)
- CTSZ (cathepsin Z)
- CYB561 (cytochrome b561)
- CYCS (cytochrome c, somatic)
- ENO1 (enolase 1)
- FABP5 (fatty acid binding protein 5)
- FASN (fatty acid synthase)
- FEN1 (flap structure-specific endonuclease 1)
- FOSL1 (FOS like 1, AP-1 transcription factor subunit)
- GAL (galanin and GMAP prepropeptide)
- GINS2 (GINS complex subunit 2)
- GLDC (glycine decarboxylase)
- GPI (glucose-6-phosphate isomerase)
- HPRT1 (hypoxanthine phosphoribosyltransferase 1)
- HSPA8 (heat shock protein family A (Hsp70) member 8)
- IGFBP2 (insulin like growth factor binding protein 2)
- IGHD (immunoglobulin heavy constant delta)
- IGKC (immunoglobulin kappa constant)
- IGKV1-5 (immunoglobulin kappa variable 1-5)
- IGKV4-1 (immunoglobulin kappa variable 4-1)
- IGL (immunoglobulin lambda locus)
- IGLJ3 (immunoglobulin lambda joining 3)
- IGLV2-23 (immunoglobulin lambda variable 2-23)
- KCNJ15 (potassium inwardly rectifying channel subfamily J member 15)
- KRT17 (keratin 17)
- LAPTM4B (lysosomal protein transmembrane 4 beta)
- LSM4 (LSM4 homolog, U6 small nuclear RNA and mRNA degradation associated)
- LYPLA1 (lysophospholipase 1)
- MALL (mal, T cell differentiation protein like)
- MCM10 (minichromosome maintenance 10 replication initiation factor)
- MCM4 (minichromosome maintenance complex component 4)
- MICAL2 (microtubule associated monooxygenase, calponin and LIM domain containing 2)
- MPHOSPH6 (M-phase phosphoprotein 6)
- MRPL12 (mitochondrial ribosomal protein L12)
- MRPL15 (mitochondrial ribosomal protein L15)
- MRPL17 (mitochondrial ribosomal protein L17)
- MRTO4 (MRT4 homolog, ribosome maturation factor)
- MYBL1 (MYB proto-oncogene like 1)
- MYBL2 (MYB proto-oncogene like 2)
- NPR3 (natriuretic peptide receptor 3)
- NR2F6 (nuclear receptor subfamily 2 group F member 6)
- PGM1 (phosphoglucomutase 1)
- PIK3C2B (phosphatidylinositol-4-phosphate 3-kinase catalytic subunit type 2 beta)
- PLOD2 (procollagen-lysine,2-oxoglutarate 5-dioxygenase 2)
- PNP (purine nucleoside phosphorylase)
- PPARG (peroxisome proliferator activated receptor gamma)
- PPIF (peptidylprolyl isomerase F)
- PRKDC (protein kinase, DNA-activated, catalytic subunit)
- PRPS1 (phosphoribosyl pyrophosphate synthetase 1)
- PSMC3 (proteasome 26S subunit, ATPase 3)
- PSMG1 (proteasome assembly chaperone 1)
- PUM3 (pumilio RNA binding family member 3)
- PYCR1 (pyrroline-5-carboxylate reductase 1)
- RANBP1 (RAN binding protein 1)
- RBM3 (RNA binding motif protein 3)
- RFC3 (replication factor C subunit 3)
- RFC4 (replication factor C subunit 4)
- RFC5 (replication factor C subunit 5)
- RRM2 (ribonucleotide reductase regulatory subunit M2)
- S100A2 (S100 calcium binding protein A2)
- SDF2L1 (stromal cell derived factor 2 like 1)
- SERPINB5 (serpin family B member 5)
- SFN (stratifin)
- SKP2 (S-phase kinase associated protein 2)
- SRM (spermidine synthase)
- STRA13
- TFRC (transferrin receptor)
- TIPIN (TIMELESS interacting protein)
- TLCD3A (TLC domain containing 3A)
- TMEM47 (transmembrane protein 47)
- TNFRSF12A (TNF receptor superfamily member 12A)
- TPM1 (tropomyosin 1)
- TRIP13 (thyroid hormone receptor interactor 13)
- TUBB2A (tubulin beta 2A class IIa)
- TUBB3 (tubulin beta 3 class III)
- TUBB4B (tubulin beta 4B class IVb)
- TUBG1 (tubulin gamma 1)
- TYMS (thymidylate synthetase)
- UAP1 (UDP-N-acetylglucosamine pyrophosphorylase 1)
- UBE2E3 (ubiquitin conjugating enzyme E2 E3)
- YWHAE (tyrosine 3-monooxygenase/tryptophan 5-monooxygenase activation protein epsilon)
- ZWINT (ZW10 interacting kinetochore protein)

Gene list: BRD-K42918627_GSK-2126458_BT20_24_h_0.04_um
